CRCGN017_MCF10A.WT.HP_24H:E10
Homo sapiens, Harmonizome dataset Carcinogenome Chemical Perturbation Carcinogenicity Signatures

endosulfan 100.97 um perturbation at 24 h in MCF10A.WT.HP (Carcinogenome)

Set type: small molecule perturbation
Association: gene-small molecule perturbation associations by differential expression of gene following small molecule perturbation
Measurement: gene expression by L1000 assay

Increased expression (1000):
LNPEP, ZNF415, WIF1, APBB1IP, KCTD20, HTR1E, COL11A1, GPER1, TIMP2, QSER1, PTPN1, DNAH7, VIPR1, CAB39L, PTGS2, GRIN2A, TRIM13, TAS2R4, E2F2, AGL, TLR4, EMILIN2, KRT83, EMSY, CIAO3,
STIMATE, PLPPR4, MAP3K20, UBQLN2, MAMLD1, ZNF175, GRM3, IL24, GPR63, PRH1-TAS2R14, FRK, CBL, SHOX, IFT22, SIGLEC9, IL1R1, PILRA, S1PR2, NIPAL2, NABP1, DNAI4, WRNIP1, IKBKB, GHR, MAPKAPK5,
CAPN9, IQSEC2, GOLGA6B, COL5A3, PHKG2, GPR21, TAC3, CDH12, RASL10A, RAP1GAP, WNT2, NGRN, COLEC10, JRKL, SLC5A7, CBFA2T3, SLC2A10, PCDHB1, GRAP2, FCAR, HTR2A, ATF7, RIMS1, PTPRD, MIMS2,
FRY, ZIM2, CERK, ZBTB39, PRSS23, ARID5B, TNFRSF11B, GNA13, ETS1, OR1D2, CCP110, FGFR4, CPLX3, MOBP, ERBB4, KRTAP5-3, ZNF253, TCEANC2, CLEC4E, ZNF93, PAX8, NHLH1, ITFG1, C3AR1, TERF2,
ZNF816, ADPRH, MAGEA8, GNA14, APOBR, PDE1C, ETV6, IKBKE, DFFA, TREML2, TMEM143, SLC28A3, ARHGAP24, SMIM41, MILR1, CADM1, AJAP1, KISS1, GAGE1, UNC5C, RSF1, PHEX, POLD3, PF4V1, DIRAS2,
TNFRSF10D, PTK2B, MYO16, VPS33A, NUCB2, SLC11A1, C2CD3, SIGLEC6, LAIR1, B3GALT2, C2CD2L, TLL2, RASA4B, OR10J1, NOX1, ADCYAP1R1, PACS1, PIK3R5, PEX5L, IL1RAPL2, SULF1, CD101, SCN3B, NRXN3, PTPRR,
ZW10, TSNAXIP1, CHRM5, TPH1, OR3A3, AGPAT4, ZNF197, NFKBIE, PRKCE, GPC1, ZBTB44, SIK2, DCAF4, CNKSR2, DNAH17, RPGRIP1L, LUZP2, GASK1B, SLCO3A1, GTF2IRD2B, PHAF1, AVPR1B, IKZF2, AIPL1, DRP2,
TM6SF1, EFHD1, FOS, PVRIG, RAG1, PCDHB8, NYX, AP1G1, TET3, MAPK10, H2BC3, MAGEL2, SCN1A, IL1RAPL1, INHBC, CTXND1, CIBAR1, TAS2R16, STC1, CA5B, DNM1, ZNF665, CARD14, AGBL2, TRPA1,
ATP6V1C1, TRHDE, BICDL1, PYHIN1, NEU3, FGF7, PROP1, GABRB1, TTC21B, RCBTB2, MS4A12, ASRGL1, GRM5, GPR85, GJB4, CLDN8, ANO2, PLXNB1, CSPP1, OR1E2, EMX1, GRIA1, ZNF287, ZNF202, CCL15,
IFT38, ZKSCAN3, AP3M2, CDKN1B, SORCS3, DOK5, FRMPD4, SCAI, TTPA, ADAMTS6, EGF, OSGIN2, GPR176, HYDIN, LOC102724652, RASAL1, HINFP, POM121L2, GDAP2, NCAN, PPP4R4, DNAH6, KCNJ9, KCNA1, FOXH1,
CCL2, SLC27A6, ZNF507, SGCD, NEUROD6, CETN1, OR12D2, IRAK3, IQSEC3, GPATCH2L, PCDHGB5, ZNF318, SEMA7A, CD300C, LHX3, TMLHE, KCNJ10, NEUROD2, HAT1, INSL5, ZBTB6, OR10H3, CCDC30, MOCS1, MXRA5,
FSHR, RGSL1, BACE1, SLC17A7, PTGIR, SLC30A4, DRD5, TRAM2, ZNF778, FAM204A, PGLYRP4, GABBR2, IMPG2, NOPCHAP1, DNAI7, SPATA17, ZNF225, ICAM1, DAO, ASCL3, ZNF235, PSG5, SPAM1, ADGRG3, EDIL3,
IFT56, ELAVL2, KIF26B, BCO1, SNX13, DENND2D, RNF208, HOXC5, PPIL6, OR7C1, MTM1, HLX, NPFF, PDE1B, JCAD, GATA2, IFFO1, DYRK3, TXNL4B, TEX15, MS4A2, RHEX, KCNJ5, DLEC1, ABCA1,
OR5I1, CLEC5A, KLC3, KCNE2, PSG2, LRRC17, NPHS1, PTGS1, ANKRD34C, RAB6B, NMBR, CARD9, KCNN3, ADCYAP1, NECAB2, NKX2-5, CACNG2, GRIN2B, CRIPTO3, SEC14L5, LGI2, FAM153A, EPHA7, CAMK2A, NPY4R2,
SYP, RAPGEF1, ALPK3, LOC124903372, ATG7, KCND2, SCN9A, CCDC82, CACNG3, TAF1C, MAP7D3, STAG3, GFRA4, KCTD15, SEMA6B, TBX6, OR2H1, MPPED1, GRPR, PDE5A, TAF5, KCNA5, TYW2, LPXN, ADARB2,
ETV3, PRKX, TRHR, PARM1, PMFBP1, SLC5A2, MROH9, PTPRJ, GARRE1, PCDHGA9, APOL5, ARHGAP44, EFHC2, CCDC33, KCNH4, PTPN4, DLGAP2, A4GNT, KIF24, SPCS2, OPN1SW, PID1, IGFBP5, TCP10L, CFAP44,
LEFTY1, ZNF154, FAM110B, PPFIA2, GLRX, POC1B-GALNT4, SCIN, IFNA7, DERL1, TNFSF8, LALBA, ZNF250, CASR, IFNA10, ST3GAL5, ENTREP2, SPANXB1, GAL3ST4, FGF5, USH2A, ZNF682, CR1, ACSM3, HRH2, RBM12B,
AFF4, AQP8, PIBF1, CLXN, CRYBA4, TBPL1, FAM174B, CD4, GPR32, ZNF221, COL1A2, GRK4, DCAF13, WASHC5, GAN, RFPL3, LGALS13, CDKL1, PAPPA2, RFX3, FBXO41, CDH20, KCNV2, NDST3, RNASEL,
ITIH1, CYSLTR2, PADI4, MTNR1A, CNTN2, SLC25A14, TULP2, NSD3, RIPPLY3, LRIG2, ULBP1, PRDM10, ITGA1, CRYZL1, IL1B, H2BC6, OR51E2, FGF20, GRM7, KITLG, WNT2B, TERT, KCNJ6, ARMCX5-GPRASP2, PLCB2,
NTNG2, CEP164, MAP3K19, IGSF1, CCDC15, CHD7, UBE2L6, PCDHA2, ZNF589, C5, PGR, ODAD2, OR1D4, PSG3, ZNF701, RRH, SYCP1, LRRC32, LCOR, TCEA2, GPR75, WNT5A, CD1E, RASGRF1, CD1B,
UGDH, WFS1, SNAI1, MKRN3, CA7, IL23A, PRAMEF12, CES1, ENTREP1, EIF2B4, DACH1, ANKRD1, UVRAG, AGTR2, STUM, SCN4A, KCNJ14, MYRIP, RECK, BMP15, KANSL1L, IFNA21, TAS2R8, ITIH4, KCND1,
PREX2, ZNF215, MAGEC3, INHBA, LOC124900193, NME8, ZNF343, EFR3B, HS3ST3B1, CHST5, ACTL8, NPAT, GPRC5D, RBPJL, NEUROD4, TAF1B, MAP3K7CL, ALOX5, SCN8A, GABRA4, LOC107985101, ASH1L, LMX1B, ZPBP, SYN2,
ASGR1, TOPBP1, TAF1, GNG13, GP6, SLITRK2, CT55, RNLS, IFNA5, UPK2, SPANXA1, DNAJA4, CTAGE1, DEPTOR, MASP1, HTR6, CHRNG, ZNF85, CHST1, IL22, ARID3A, RAB15, OR7E24, ICAM5, RPA4,
CALCR, ANKRD37, PRAMEF13, LOC124907012, LUZP4, KATNIP, VTCN1, ARHGAP32, ZNF34, CLDN14, KIAA1549L, HS6ST1, IFNW1, CFAP43, SLC6A9, GUCY2F, SYN1, KCNC1, SLC35A1, TRIM49D2, PMAIP1, ZNF613, KIAA0319, DLX5, DNAH2,
STX4, CTNNA3, SLC2A14, BTG4, CACNB4, THRB, MOGAT3, SLC24A4, PACC1, EYA3, RGL4, ABCC9, ZBBX, HRK, IREB2, HOOK3, OR1A1, PFKFB2, TRIM49B, PLSCR2, FMOD, GABRA3, DNAAF3, RAPGEF3, MSI1,
DCHS2, TEK, INSR, CPSF7, GRIK1, GTPBP10, DGKQ, CEP41, ZNF528, TBL1Y, TDRKH, SDC2, COQ8B, MAP4K2, ZNF586, ADAT1, ASGR2, CPNE2, ADAM21, HSPB3, MAGIX, NTF3, KCNV1, PTCD2, TAAR2,
SPON1, TGFB3, TDRD12, IL33R, ANKRD46, DCAF17, OR7A17, WNT8B, ATRNL1, SYNPO2, PSME3IP1, HID1, FPR2, CUL3, BTBD8, ADAM30, RIBC2, TTLL4, CASS4, HNF4G, NANOS1, KCNJ1, CTNND2, IL21, CAPN11,
EXPH5, DOCK5, PTPN22, PAX1, FOXA2, B3GAT1, VPS11, TBC1D17, TACR3, CELA2B, CRYGA, GNGT1, SPIN2A, PRKG2, VPS13B, KRT12, OR2W1, TMEM101, GPR50, TEX13B, IFT46, SLC8A1, ATOH1, FAABTP, ZNF747,
TLR5, PAX4, ESM1, IFT74, FAM107A, ZNF107, DENND4A, SLC2A4, ST14, HAPLN2, TAS2R3, EDA2R, ZNF157, HPSE2, UBE2G1, HPCAL4, PPM1E, PARP11, PKDREJ, ARHGEF26, PSRC1, TRIM52, SALL1, ACR, DRC3,
GLI2, TCIRG1, PRKACG, SALL2, GNAT2, CHST4, ZNF667, KMT2D, EEF1AKMT3, KALRN, DCUN1D4, ERN1, LATS1, CYP7B1, ZNF549, REC8, SOX2, MMP27, RSPH14, SIRPB1, PGBD5, ASB1, PLEKHA6, CNTN5, ADCY2,
DSCC1, VSTM4, EMC10, LRRK1, NPRL2, ZNF835, NIPSNAP3B, P2RX3, ADGRB2, TNR, IFT54, RPGR, INPP4A, GFM1, HRH3, CDK3, KRT37, PCDHGA11, NSUN7, PPEF2, KCTD14, ABCD2, CALB2, CTRL, TTC22,
GABRA5, HS2ST1, FYN, CSF1, ADAM20, EPB41L5, IL19, OTUD7B, ACSM5, VGLL1, UGT2B10, NPAP1, TOM1L2, SLC22A14, DDX25, GFOD2, STON1-GTF2A1L, GRM6, SAGE1, RYR2, PKIA, CFAP69, SIRT4, TMPRSS5, CAMK4,
ADAMTS2, PTPRU, UCP2, MED25, COL6A1, CACNA1F, DIPK2B, KIAA1614, TBX4, RFX4, PCDHGA8, SLC10A1, PLA2G7, FES, CIITA, SRGAP2, ST3GAL2, ZHX2, BEST2, TAS2R7, ZFR2, DOP1B, CPLANE2, NANOS3, SUV39H2,
HLA-DRA, OR2F1, PLCB1, TAS2R1, TNFSF18, ABL2, ELK4, LIN37, FSCN2, UBASH3A, CCDC71, BRWD1, ALX3, ATF7IP2, MSTN, HAO1, PCDHGA1, MTUS2, FGF16, PCDHA10, WNT11, EFHC1, SIX6, SLC6A12, MMP19,
CATSPERB, LIN7B, GRM8, HRH4, NFE2L2, TBR1, B3GALT1, SH3TC2, BICRA, KRT35, PDE12, VWA7, GNAT1, RUSC2, JHY, NLRP3, PARD6A, GLRA1, DAND5, CDON, GPR15, THY1, HTR1B, GALNS, PSG6,
TEX13A, OMP, DBF4B, BMP7, FN3K, G6PC2, ZNF132, EPHA3, WNT3, SPICE1, SPATA7, SLC9A3, PPARA, CFAP68, SLC66A3, HEPH, TEX28, CD86, SPMAP2, TUBA8, BICD1, PRDM9, MMP9, TAS2R13, CYBB,
RUNX1, TBCEL, CASP1, SOX3, F2RL2, CALCRL, ITGB1BP2, TEX12, FEZF2, CABP2, FUT4, ADA2, CCDC169-SOHLH2, MRPS18C, TFDP3, RAPSN, SCN2A, RAB11FIP2, BTNL2, KDM7A, PLA2R1, NTN3, PLAAT2, RIPK2, CNMD,
OR7C2, KCNJ2, ZXDA, OR52A1, TIGD6, TRANK1, LINC02854, PBX3, ARPIN-AP3S2, GDAP1, ACVR2A, TLR1, SEMA6D, KRT19, PLEKHA2, DGKI, ZNF804A, VPS50, DLX6, ADTRP, IFT70A, MS4A5, SSTR4, UNC13A, CHRND,
MMAB, DLX2, GUCA2B, AMT, SLC12A5, ANKH, SIGLEC5, MGAM2, PPIAL4H, RGS7, FAM246A, LRCH1, NCR2, CHRM2, ZNF550, CYP20A1, ZNF780A, TRIM10, GPC5, MAG, MSR1, SMAD9, PRAMEF10, LINC02210-CRHR1, ASXL3,
CA4, CRYBA1, PTTG2, GHSR, TRPC5, GPR3, KLHL1, EIF5A2, CLCA4, ST7L, ZFPM2, OR7A5, CD1D, KCNA10, CNTNAP3B, CSDC2, SLC25A17, UBE2W, TBX5, SNAPC4, IL25, SLC25A30, FLT4, EMC2, IFNA8

Decreased expression (1000):
CRTAP, PCNA, DCTN3, C1QBP, PSMG1, MRPL12, TAC4, FIS1, UBE3C, LRPAP1, KRT14, TARBP1, BLVRA, UQCR10, CD81, SDHB, ANXA7, CDC20, PFN1, UROS, EZH2, TIMM9, ASCC3, EBNA1BP2, FABP5,
CCNB2, PCBD1, AKT1, TXLNA, VAT1, CDK4, CDK7, MSMO1, OAT, CD320, IARS2, STUB1, JPT1, GALE, UBE2C, STMN1, ADI1, NHP2, SKIC2, UQCRQ, SERPINB6, NDUFA1, LOC112694756, RNASE7, RCC1L,
PPA2, UBE2M, PUF60, TMEM50A, RUVBL1, PGM1, CSK, PCBP4, RGS2, DDIT4, CNDP2, MRPS16, PMF1-BGLAP, SKIC8, NCK2, MYDGF, NIPSNAP1, POLR2F, GALNT11, BACE2, MRPS15, PLK1, POLE2, CNPY2, TSPAN4,
GLOD4, POLG2, VDAC1, TUFM, ADGRE5, PARP1, ABCF3, ARPC1A, LAP3, HOXA5, FSTL3, STOM, AMDHD2, IBTK, TIMM17B, SH3D19, HSD17B10, LSM2, GTPBP8, PPIE, LBR, RPL36, ZNF593, PEF1, SIGMAR1,
LPGAT1, GNB2, LYPLA1, LDHD, DRAP1, CDC25B, ADO, PPIC, NDUFA7, SLIRP, CCT7, SLC25A46, ASAH1, GUK1, EIF3B, SCAND1, HAX1, VPS4B, IMPDH2, ARFIP2, PRDX4, BCL7B, GET3, GADD45GIP1, AP2M1,
HINT1, DCK, RPN1, PPP1R14B, ACOT9, TRAPPC3, TRPC4AP, CD58, MICU2, TFB2M, MLEC, KIF20A, EIF6, CCNA2, PROCR, LRP10, ACY1, CCT3, GIPC1, SNRPG, POTEF, POLR2I, NEDD8, CD151, ATP5ME,
TUBB6, NDUFB2, TSPAN3, ETFB, YTHDF2, VKORC1, IDI1, SNX17, PSMD8, AFG3L2, TSNAX, NDUFA3, TOP2A, ZDHHC24, CLTA, GTF2A2, ASF1B, ATOX1, NDUFB11, NNT, TRIM28, TIMM13, PPP2R2A, TSPO, PLAGL1,
QDPR, PPP2R3C, RNPS1, MTX1, SEMA4D, BLCAP, RPS27L, POLR1A, LSM7, STK25, TGFBR2, DCTD, MIA, BMS1, BOLA2B, PSMB6, RWDD1, CLTC, TRIP10, PMPCA, SRPX, SLC30A9, COX5A, G6PC3, ANXA3,
AKR7A2, DHRS7, SNX24, TCERG1, ANO10, PFKP, ARL6IP4, XPO1, NDUFB1, CLPP, COQ2, VPS26A, ACTG1, HSPB1, DUS1L, RPS15A, OXCT1, JTB, RAN, CREG1, PSME1, NUP54, CTSL, CAP1, CCT4,
NELFB, MYC, NME4, PEBP1, TSPAN14, ATP5PF, NIT2, SRSF9, RNPEP, BUD23, HNRNPH2, PLS1, TACC3, ZMPSTE24, POMGNT1, TMED3, LRBA, PSMB1, CUEDC2, COX7A2, SNRPE, CTSW, KIF14, TMCO1, CAPNS1,
TMEM147, ATP13A2, ATP5MF, PBK, CBX3, HDAC1, IFI35, RPS6, PITRM1, PM20D1, SDHC, PSMA4, CDK1, ARF5, MRPS7, COMMD3-BMI1, HDAC2, TRAPPC8, PPP1CA, CNOT7, SESN1, ATP5F1A, SF3B5, ZDHHC6, PAFAH1B3,
PRPS2, PPA1, SKP1, SUV39H1, TBCB, PPP2R1A, YME1L1, PCCB, LSM4, ADAR, GNG10, UQCRC1, PGAM4, NPC2, SEC61A1, NDUFB6, NDUFC1, COXFA4, PDCD10, GLB1, HEATR1, RPP38, SEC13, CHSY1, RPL32,
CCL21, ELOVL6, POLR2L, RPS12, NDUFB7, OXSM, COX7B, CAPZB, RPS8, HOXA10, SSNA1, URM1, MMP24-AS1-EDEM2, RHOB, CYP51A1, FAM50A, ATP5IF1, GSTP1, HYAL2, ATP5F1D, RPL27A, KRT10, UBL5, MAP3K6, GOLPH3,
NUP43, UQCR11, MRPL3, ANP32E, TRIOBP, GPS1, MARCKSL1, KRT17, CDC123, DLGAP5, SKIC3, SHOC2, ATG9A, FDFT1, TOMM22, RPN2, COA3, NAP1L4, CTDNEP1, RHOA, CTPS1, MCRS1, NDUFS2, RPLP0, ATP6V1G1,
RPS4X, PSMD3, PYGL, RBBP4, CAPZA2, CLOCK, CHCHD3, RPL41, EIF3I, SRMS, CCL19, TFB1M, TENT5A, CBR3, TESC, IL18, TBCA, TWF2, AURKA, RPL23A, ENTREP3, GMPPB, RPL19, RABAC1, DECR2,
TMEM222, PHB1, MRPL23, SIX1, PDLIM2, ECD, HMMR, RPS29, CCDC59, CDKN3, PRKCZ, EPB41L2, DDX54, BUD31, GAK, RPS17, IDH3A, NARS1, ATP5PO, EXOSC10, ADRB2, FASTKD3, DSG2, SNRPC, RPS18,
P3H4, GATB, MRPL58, CAMLG, SEC23A, ACOD1, YY1AP1, DTYMK, NPR2, UTP20, TXN2, SREBF1, MZT2B, HMG20B, PCMT1, UBB, MDH1, RPS10, G3BP1, TUBG1, HSPA4L, EDF1, ATP5MJ, RPL12, EPRS1,
UBE2S, RXYLT1, CST3, SNRPF, MPZL1, RPS3A, MNAT1, COX7C, CCNI, RPLP1, RPL13A, RAI1, KIFAP3, ATP6V0C, FAM174C, RPL21, NENF, WDR7, R3HCC1, BAG3, APEH, GOLM1, RBM10, FKBP3, CD164,
XPO6, RPL9, KDM1A, TSPAN13, SCYL3, RPL30, SSR2, ADH5, POLR2H, RPP40, ADNP2, POMP, CHCHD2, SNRPD2, RPS13, RPRD2, GZMK, SLC35F2, ARPC1B, SUB1, ECHS1, FTL, RLIG1, NT5C, SSBP1,
SERPINB1, LAMTOR2, ZDHHC18, DNAJC9, ATP1B1, SNRNP40, PGRMC1, PPP1R8, EEF1A1, SPG21, ALDH9A1, RPL27, PARP4, MED28, SACM1L, PARVB, COX17, VCP, TBP, BECN1, CRYZ, RNF4, BST2, NRBF2, DDOST,
ACTR10, HACD2, ECI2, RPS27, ASL, RPL29, NPLOC4, PRPF39, GFUS, DHX15, GOLGA4, ESD, HELZ, ETFA, FSCN1, YWHAQ, RNF11, TECR, SEC61B, TMED1, RPA3, PTGES, C2CD5, SEM1, ATRAID,
COPZ1, RPL7A, CTR9, FASTKD5, NME2, GMDS, COMMD8, ANP32B, MCUR1, MAP2K2, OLA1, FLNA, ARL6IP1, FHL2, TMSB4X, TXNL1, ORMDL2, PSMB8, LAGE3, RPS2, MRPL19, GCSH, ABCE1, TMX1, WDR83OS,
ARL6IP5, IL2RB, CSTF3, PIGG, IFITM2, KIF2C, NME1, SPINK2, ATP5F1E, NIPSNAP2, FXR2, TOM1L1, ZNF185, PPIA, ITGB3BP, CTSC, PLIN3, MTIF2, MRPL39, B4GAT1, KANSL1, RPL35, HMGCS1, STOML2, SF3A1,
RPS23, USF2, S100A2, DENR, SLK, CLPX, PSMB5, IFITM3, NOLC1, PRDX1, AVPI1, GTF2H5, RNF167, SACS, DYNLRB1, RTRAF, NCOA4, PSMB4, RAB5IF, TOP2B, SLC25A5, SRSF2, MRPS35, PTOV1, WDR1,
PSMA3, GNA11, POLR3D, RPL3, TOMM6, KDSR, MRPS33, DDB2, LRRC20, RPS19, ACP6, PXMP2, PSMG2, TXNDC5, MAP3K4, EIF1B, NDUFS5, MEMO1, CENPA, PLGRKT, MRS2, HSPBP1, FARS2, LOC124908558, TLCD3A,
TARS1, OAZ1, MUL1, MRPL17, DDX46, GNAI2, SLC39A6, MRPL24, RPS24, COMMD1, SH3BGRL3, S100PBP, MGST2, DDTL, SULT2B1, RNF220, SNRPB, ODAM, NDUFA13, RBFA, PFAS, SNX3, ATP5F1B, RPL18, S100A3,
NLRP2B, MRPS2, VRK1, RPL22, SREK1, LSM3, NUDT18, RPS7, HNRNPR, HARS1, CDIPT, REEP5, HPRT1, SLC6A15, TMA7, ZNHIT1, SNUPN, HERC5, CLTB, APRT, DMTN, RSAD1, PEX3, RPS27A, MAGED1,
TTC19, GYS1, IFRD2, SPPL2A, C1GALT1C1, RFC2, GTF2E2, MRPL42, ADSL, NUP205, SNX6, LARS1, S100A9, GNAS, ERH, AGBL5, INPP4B, IARS1, GRSF1, TEX264, RPL7, INTS12, PRMT1, GPD1L, RPS16,
RPS21, FBXO7, OAS3, RPS15, CDK2AP1, EXOC1, RTCB, TM9SF2, RPL4, DCPS, SSR1, SPCS1, COPG1, DYNLL1, TSC22D4, PODXL2, RPS26, TUBA1C, RPL17-C18orf32, SLC35D2, UBP1, BLOC1S1, ATP6V0E1, TPT1, MRPS18B,
IMPDH1, WDR18, PHF11, MPST, PPP4R1, MRPL9, SNRNP25, TXNDC9, SEC24C, FURIN, POLDIP2, PPARG, MYCBP, RPL38, H2AZ1, SUPT16H, LARS2, COASY, ARPP19, BUB3, SMAD2, FRG1, SLURP1, ALDOC, FXYD5,
HOXA10-HOXA9, DNAAF2, ISCA1, TUBA1B, POMZP3, PRDX5, PEX10, DAZAP1, ARL10, MCM3, COMMD4, PHB2, CSE1L, MT2A, RNMT, FSTL1, RPL26L1, SGPL1, HSPE1, ZNF274, RPL14, SUMO4, MAD2L1, BABAM1, BTBD1,
PAM16, RALY, ATP1B3, ALDH1A3, TRIAP1, NCKAP1, IQGAP2, LAPTM4B, NUDC, MPV17L-BMERB1, PLCB3, RBM3, LOC128966597, RPL39, CARM1, HOPX, MRPS30, YARS1, IFIT5, RHCG, CS, ACAA1, ACKR1, SMYD5, FAU,
SSR4, COMMD3, JADE1, STK26, UQCC1, RPL36AL, HSP90AA1, ISOC2, CAPZA1, EMC6, HSPD1, ACSF2, RPS9, MCTS1, PITPNB, EMC7, COX5B, OSBPL8, DPM3, SLC19A2, UBC, SLC25A6, UBA3, AKAP11, NUTF2,
KRR1, GPX4, UBE2E1, LAMC1, PIR, PPIP5K2, RDH14, HAUS4, PDCD5, PFDN1, ALDH18A1, CNIH1, CEBPA, ISCU, CHPT1, DNAJB1, IMPA2, ANAPC5, PDCD6, SLC25A11, CRYL1, HMGN1, PON2, MICALL1, ATP5F1C,
GRPEL1, IGFLR1, RFK, PCDHB16, PES1, SCML1, DAG1, CCNG1, SUCO, HNRNPM, GAPDH, YWHAB, HNRNPF, TMEM106B, INTS13, MTHFD2, SEMA3B, WDR12, GNPDA1, TMEM106C, SNRPA, COX8A, GALNT2, ZNHIT3, SLC25A13,
WDR43, MGST3, CCND3, UBA1, YRDC, MYL12B, TUBB2B, C1GALT1, MVP, SERPINB3, INPP1, CYFIP2, COL4A2, APOO, H3-3A, TIMP4, MGAT4B, APEX1, GTF2IRD1, OXLD1, NPM1, TEFM, LINC02762, AUH, LAMTOR3,
DTL, EIF4H, BATF3, GGH, MTG1, CASZ1, CDCA3, HSPA8, NECAB3, SELENOW, S100A4, IRAK1, BOLA1, ITK, CMC2, GALNT1, TOP1, RCBTB1, NDUFS8, FECH, STAMBP, ENDOG, UGCG, MRPL33, CXCL12,
ALG5, PRKAR1A, HRAS, APOBEC3C, RPS11, KRT7, DDX39A, SET, DBF4, RPS6KA1, PCLAF, SF3B3, COPB1, RPL11, PIK3C2A, MECR, PPM1G, ACTR1A, ITGAE, NPM3, UQCRH, DPH2, PTGDS, SFRP1, SAMM50,
HLA-DRB4, PPCDC, BATF, CTTN, AAR2, EIF4EBP1, USP33, EBF2, KIF23, HNRNPDL, NQO2, DNAJC1, RPL8, EIF4EBP3, TSEN34, APPL2, ATP6V0E2, KIAA0232, ZBTB11, RETSAT, HDAC3, CKS1B, MAPK13, CCL18, EPHA2,
MTPAP, PCYT2, SNF8, ARPC4-TTLL3, SUMF2, ARHGAP10, SPDL1, PRMT5, PTP4A2, FN3KRP, CDA, SNRPA1, PRPF4, CKS2, MRPL16, RUSC1, MEPCE, PDIA4, AKR1B1, DYNC1H1, MTHFD1, TPX2, CALML5, RPL34, SDR39U1
